CPC002 PC3 24H-fenbendazole-10.0
Homo sapiens, Enrichr library LINCS L1000 Chem Pert

Set type: genes differentially expressed after treatment with a drug or compound
Resource: https://clue.io/

Up-regulated or higher (27):
ACAD8 ACSL5 ACTL7A ANXA11 CHD8 COX7C DTL ECHDC1 EMC7 HMX1 IL6ST IVD JAK3 KCNJ12 LAX1 NEMP1 OLFML2B OR7C1 OXCT1 PHKB PRC1 RAD50 RPN1 SGF29 SMYD3
TBC1D1 TNFRSF9

Down-regulated or lower (34):
AMD1, ASPH, ATP7A, ATXN1, BLK, CA4, CALCRL, CCPG1, CDK4, CES3, CHRNA4, CLTC, CNOT4, CRTC3, CRY2, DOP1A, DUSP3, EHMT1, EIF3H, EPHB2, FLJ42627, FMO2, FOLH1, GUCY1A2, KLK13,
LSR, MYL9, NFKBIE, RECK, RUVBL1, TM9SF3, USP7, ZNF821, ZNF862
